CPC013 VCAP 6H-nrb 04155-10.0
Homo sapiens, Enrichr library LINCS L1000 Chem Pert

Set type: genes differentially expressed after treatment with a drug or compound
Resource: https://clue.io/

Up-regulated or higher (47):
- ALDOB (aldolase, fructose-bisphosphate B)
- FAM163A (family with sequence similarity 163 member A)
- APOO (apolipoprotein O)
- LOXL1 (lysyl oxidase like 1)
- CLSPN (claspin)
- COL4A1 (collagen type IV alpha 1 chain)
- APOB (apolipoprotein B)
- ARTN (artemin)
- QTMAN (queuosine-tRNA mannosyltransferase)
- KANSL1L (KAT8 regulatory NSL complex subunit 1 like)
- HRH3 (histamine receptor H3)
- IGHM (immunoglobulin heavy constant mu)
- HARS1 (histidyl-tRNA synthetase 1)
- CACTIN (cactin, spliceosome C complex subunit)
- CYP51A1 (cytochrome P450 family 51 subfamily A member 1)
- HSPH1 (heat shock protein family H (Hsp110) member 1)
- CACNB2 (calcium voltage-gated channel auxiliary subunit beta 2)
- BABAM2 (BRISC and BRCA1 A complex member 2)
- FN1 (fibronectin 1)
- LINC00588 (long independently transcribed non-coding RNA 588)
- FAM184A (family with sequence similarity 184 member A)
- GTF2E2 (general transcription factor IIE subunit 2)
- SLC35F6 (solute carrier family 35 member F6)
- CCL5 (C-C motif chemokine ligand 5)
- BCL2L10 (BCL2 like 10)
- C2orf68 (chromosome 2 open reading frame 68)
- CRYZ (crystallin zeta)
- CTNNA1 (catenin alpha 1)
- GATA4 (GATA binding protein 4)
- DNAH3 (dynein axonemal heavy chain 3)
- PTK2B (protein tyrosine kinase 2 beta)
- AMZ2 (archaelysin family metallopeptidase 2)
- MAN2B1 (mannosidase alpha class 2B member 1)
- UBE3C (ubiquitin protein ligase E3C)
- C2orf72 (chromosome 2 open reading frame 72)
- MISP (mitotic spindle positioning)
- DENND3 (DENN domain containing 3)
- CSNK1G1 (casein kinase 1 gamma 1)
- HLA-DRA (major histocompatibility complex, class II, DR alpha)
- GOSR1 (golgi SNAP receptor complex member 1)
- ESRRA (estrogen related receptor alpha)
- TFDP1 (transcription factor Dp-1)
- COPS7A (COP9 signalosome subunit 7A)
- C5 (complement C5)
- TP53 (tumor protein p53)
- FTSJ1 (FtsJ RNA 2'-O-methyltransferase 1)
- CASP6 (caspase 6)

Down-regulated or lower (82):
ABCD3, APMAP, AQP1, ARHGAP19, ARID1A, ARL2BP, ATF1, ATXN10, BIRC3, BNIP3, BTD, CAD, CADM4, CALU, CDC14B, CDT1, CEP72, CGRRF1, CLEC16A, COL4A3, CTSS, CUL9, CXCL2, CYLC1, CYSLTR2,
DLEC1, DOCK6, FASTKD5, GABBR2, GRM4, HNRNPH3, HSPG2, IFNA14, IMPDH1, INHBE, INPP5B, IQSEC3, KCNQ2, KIAA0509, KIF15, KLK13, KRT16, L1CAM, LGI2, LGR4, MCUR1, MFNG, MYO10, NOX4, NPAS2,
NPM1, NPM3, NPY, NRG1, NRXN3, NTRK2, POLDIP3, PPFIBP2, PPIA, PRAMEF11, PRR16, RBM34, RPAIN, RRN3, SMYD3, TAF1D, TANC2, TAOK2, TEAD3, TGFBR2, WFDC8, YRDC, ZNF706, ZNF783, ZNF787,
ZNF79, ZNHIT2, ZNHIT3, ZNHIT6, ZSCAN12, ZSCAN16, ZYX
